Gene list: Smoldering multiple myeloma C1531608 human GSE5900 sample 404
Species: Homo sapiens
Database: Enrichr library Disease Perturbations from GEO
Study: GSE5900
Set type: genes differentially expressed in disease samples or models against controls
Resource: http://www.ncbi.nlm.nih.gov/geo/

Up-regulated or higher (388):
TOMM7, FBL, HSPB1, EEF2, MRPS24, RPL24, RPL10A, CCND2, COXFA4, MYL6, EEF1D, BMP6, CYBA, ANKRD49, ATOSA, CDK2AP2, TMEM45A, ATRAID, CCDC191, SPCS2P4, ANP32B, DNAJC1, RPL18AP3, HCP5, ICAM3,
ADM, HSPA5, RPL15, DEPTOR, PTP4A3, H2BC12, ARPC1B, H4C3, VPS51, NDNF, AIM2, PAIP2B, RPL8, CALM2, SLC25A5, ZFAS1, CXCR4, TMA7, H3P6, PTPRO, EPCAM, RPS19, CD180, SPINT2, NDRG1,
ATP6V1G1, HLA-J, PRR15, RPL6, FKBP11, TMBIM6, HLA-A, MYL12B, ABHD3, RPS17, KIT, ATP5MG, HLA-DRA, NOL8, IL6R, CORO1A, DHRS9, CLK2, HIGD2A, TRIB1, RPL7A, KTN1, COX8A, DCAF6, COX6B1,
BSG, SH3BGRL, RPL34, LSR, RPL13A, SELENOM, DAP3, KLF2, NFKBIA, NME1-NME2, RND3, RPS20, PFN1, MIR1244-3, RPL30, IFITM2, SNHG32, RPL36, BST2, IGHG1, IFITM3, IGLC1, SEC24B, CD46, TRMT112,
CYC1, UQCRQ, SOD1, PARP1, XIST, RPL36A, ATP6AP1, RPS25, UBA52, RHOB, RNASE6, CNBP, TCL1A, HLA-C, PNRC1, BANF1, SARAF, LAMP5, EIF3H, PPP1R14A, RPS16, COMMD3, LTA4H, RPS13, RPL13,
OVOS2P, GAS5, ATP5F1B, KCNS3, RHOA, SNRPB, FAU, RNF11, H2AC19, PECAM1, PELI1, ITM2C, RPL17, IFITM1, GNAS, CDKN1B, MT-CO3, EIF3E, RPL35A, GMFG, ADAR, RPL12, HMGN1, SEC61B, HSPA1A,
HBB, VKORC1, PSMB8, MALAT1, NEAT1, YWHAQ, SELENOT, TMEM123, FOS, ERP29, TCF4, MKNK2, FKBP5, FKBP2, IL2RG, COX6C, HSP90AA1, HBA1, RPS15, RPL21, SLC25A6, PDIA6, UBC, TXNIP, UBE2E3,
HLA-DRB5, SNHG1, RPSA, RPS14P3, LAMP1, CLIC1, ST3GAL6, TMX2, SSR3, CADPS2, MCL1, PSAP, LAMP3, EIF3K, PABPC3, CCND1, RPL35, HLA-B, PTMAP5, CST6, POU2AF1, CHCHD2, RPLP0P6, RPN1, ITGB7,
PRPF8, SERINC1, FHL1, SRP9, RPS12, JTB, OAZ1, IMPDH2, CYTIP, RPL26, GAPDH, DUSP5, ATP5PF, RCSD1, MAGI2, HLA-G, MAL, MT-ND3, FCGR2B, RPS27A, CD48, GPR160, CD59, EID1, C12orf57,
RPL23, PTMA, WDR83OS, HLA-F, ZBTB38, PRDX5, SYPL1, FTH1P5, REEP5, CLIC2, LDHB, BTG2, LOC100506966, TMEM59, DNTT, PSMB3, P2RY8, H1-10, SDC1, SEC31B, RPL11, MEA1, BMI1, RPS11, CITED2,
SNHG6, H2AC6, ALDOA, NR3C1, TBC1D9, SLAMF7, SPP1, RPL14, SRGN, ZFP36L1, JUNB, EZR, SNRPD2, PSMD8, S100A4, RPL32, HLA-E, GADD45A, RPL28, WBP1L, LAPTM5, RHOH, SYNGR2, TMED2, IGLV1-40,
RTN4, UNC93B1, CD53, RPLP2, PPP1CA, EEF1G, UQCRB, LDHA, SUB1, IER5, PET100, HNRNPK, UQCRH, TMT1A, H1-2, CSK, HNRNPA3, USP32P2, CPNE5, SELENOP, BTG1, FCMR, LITAF, SNRPG, COX7C,
KRTCAP2, TNFRSF17, RGS13, QPCT, PSMB4, JUND, MAGT1, IFI16, IFI6, MT-ND4, H2BC12L, TOP2B, CERS2, EDF1, RPL4, MIR155HG, EIF3CL, TAPBPL, CD37, PFDN5, NOP53, TMX1, DDX5, CSRP1, FTL,
PABPC1, HSPA8, PARK7, IGF1, VPREB3, TMSB10, ELF1, CDH1, ARL6IP5, RPL39, RPS6, IRF9, ARHGAP15, RAN, NDUFB11, MS4A1, RPS8, SULF2, NME1, ACTB, BSCL2, ARHGEF3, RPL18, MEF2C, CD52,
TUBB4B, ST6GAL1, TRAM1, ILF2, NHP2, SERINC3, HVCN1, RPS3, TP53INP1, RPS9, NDUFB9, PSMB9, PTPRCAP, TIMP1, GTF2IP1, IER2, FRZB, RPL29, JUN, ALG8, PHACTR3, PLP2, C4A, RPN2, MT-CO2,
NAXE, SELENOF, MTDH, RPS7, SIK1, MAFB, MAN1A1, ZFP36, PSMA1, PSMB8-AS1, TOMM20, RPL36AL, GAS6

Down-regulated or lower (212):
A2M, ACTG1, ADA2, ALKBH5, AMPD1, ANKRD37, AP3S1, ARF4, ARFGAP3, ARL6IP1, ARMCX6, ATP6V1F, BASP1, BET1, BEX3, BMS1P20, C1QA, C20orf203, C9orf163, CALCOCO1, CALR, CAPNS1, CATIP-AS1, CD27, CD63,
CD81, CD99, CDYL2, CHPF, COLCA1, CRELD2, CSF2RB, CSTB, CTHRC1, CTSD, CTSH, CXCL12, CYAT1, CYFIP1, DEFA3, DENND1C, DERL3, DNAJB9, EEF1A1, EEF1A1P9, EIF4H, EPOR, ERLEC1, FAM30A, FBXL19-AS1,
FCER1G, FCGR3B, FCGRT, FKBP1A, FOLR1, FTH1, FUCA1, GABARAP, GGTA1P, GINM1, GKN2, GLRX5, GNAO1, GOLPH3L, GPNMB, GPX1, GRN, HDGFL1, HIF1A, HMOX1, HNRNPA1, HOTTIP, HOXA6, HS3ST2, HUWE1,
ICAM2, IGHE, IGHG2, IGHG3, IGHG4, IGHM, IGHV1-69, IGHV2-70, IGHV3-23, IGHV3-48, IGHV4-31, IGK, IGKC, IGKV1-5, IGKV1OR2-108, IGKV3-20, IGKV3D-15, IGKV4-1, IGL, IGLC7, IGLL3P, IGLV1-36, IGLV1-44, IGLV2-11, IGLV2-23,
IGLV3-19, IGLV4-3, IGLV4-60, ISG20, JAGN1, JCHAIN, KAT7, KCNIP2-AS1, KDELR2, KDM5D, KLF6, KRTAP4-2, LASP1, LGALS1, LGMN, LINC00520, LINC01210, LMAN1, LOC100133862, LOC100287081, LOC100287927, LOC100290036, LOC100505515, LOC100508797, LOC100510678,
LOC101929549, LOC158960, LOC283140, LOC652493, LOC728825, LY96, LYZ, MANF, MEI1, MLIP, MORF4, MRPL28, MRPL51, MT-CO1, MT-ND2, MZB1, NBPF14, NBPF15, NBPF9, NCOA4, NDUFA1, NPC2, NUCLEOLIN, NUS1, OAT,
OS9, OSBPL9, PABPC4, PDIA4, PDK1, PF4, PIM2, PLD3, POMP, PPBP, PRB3, PRCP, PRDX1, PRG2, PRODH, RAB8A, RILP, RNF181, ROMO1, RPL13AP6, RPL22L1, RPL23A, RPL3, RPS15A, RPS18,
RPS26, RPS4Y1, S100A8, SAT1, SDCBP, SEC11C, SEL1L3, SELENOS, SGK1, SHLD2, SMAP2, SPATA24, SPCS1, SPRR2G, SPRR4, SSR4, SYT15, SYVN1, TGFBI, TIMM8B, TMEM258, TPST2, TPT1, TUBA1B, TUBB1,
TXNDC15, TYROBP, TYW1, UBB, UBXN11, VIM, VSIG4, WAS, XBP1, YWHAG, ZNF185, ZNF275
